Gene set: Rnaseq Study Synovial Biopsies GSE89408 4
Species: Homo sapiens
Database: Enrichr library RNAseq Automatic GEO Signatures Human
Study: GSE89408
Set type: genes differentially expressed between conditions of a GEO RNA-seq study

Up-regulated or higher (250):
ABCC4, ABCE1, ABI1, ACAP2, ACTR3, ADAM17, AFTPH, AGTPBP1, AKAP10, AMD1, AMMECR1, ANAPC10, ANKRD13A, AP1G1, AP4E1, ARFGEF1, ARFGEF2, ARID2, ASCC3, ATF6, ATM, ATP11B, ATP11C, ATP2B1, ATP6V1A,
ATR, B2M, B3GNT2, BACH1, BIRC2, BIRC6, BTAF1, CAND1, CAPZA1, CASP4, CCPG1, CD46, CDC40, CDC42SE1, CDC42SE2, CDC50A, CDK17, CEP192, CEP295, CHD1, CHUK, CMTM6, CNOT2, COP1, COPB1,
CPD, CSNK1A1, CTBS, CTSS, CYLD, DDI2, DDX3X, DDX5, DENND4A, DHX15, DICER1, DIS3, DMXL2, DNAJC3, DNM1L, DPY19L1, ELF1, ENTPD4, FAM91A1, FCHO2, FGFR1OP2, FNTA, GALNT1, GAPVD1, GLIPR1,
GNA13, GNPTAB, GPCPD1, HEATR1, HEXB, HIF1A, HMGCR, IARS1, IFNGR1, INTS10, IRAK4, ITCH, ITFG1, ITPR2, IVNS1ABP, JAK2, JKAMP, JMJD1C, KCTD20, KDM7A, KLHL2, KYAT3, LAMP2, LIN54, LMAN1,
LPGAT1, LRRC8C, LTN1, LUM, LYPLA1, MALT1, MAP3K2, MARCHF1, MARCHF7, MCMBP, MCUB, MED23, MFSD1, MOB1A, MTMR6, NBN, NCOA3, NPAT, NRAS, NSMAF, NUFIP2, NUP153, NUP205, NUP50, NUP58,
ORC5, OTULIN, PANK3, PAPOLA, PARP8, PDS5A, PGM2, PHF20L1, PICALM, PIK3C2A, PIKFYVE, POGLUT1, PPHLN1, PPP2R3C, PPP4R1, PPP4R3A, PRKD3, PRPF40A, PSMA3, PTBP3, PTPRC, RALGAPB, RAP1B, RAP1GDS1, RC3H2,
RECQL, RESF1, RIC1, RICTOR, RIMBP3C, RIT1, RLIM, RNF13, RNF149, RNF19A, RNF6, RXYLT1, SAMD9, SARAF, SCFD1, SCYL2, SELENOI, SELENOT, SENP1, SENP5, SETX, SF3B1, SLC25A32, SLC30A1, SLC30A6,
SLC30A7, SLC35A5, SLC36A4, SLC71A1, SMCHD1, SNAP23, SNX13, SNX14, SP3, SPCS3, SPG11, SPTLC1, SRGN, SRP54, SS18, STT3B, SUCO, SUZ12, TAF2, TANK, TASOR, TASOR2, TENT2, TET2, TFRC,
TM9SF2, TMBIM4, TMED5, TMEM123, TMEM165, TMEM167A, TMF1, TOPBP1, TRA2B, TRAM1, TRAPPC8, TRIP12, TRPM7, TWF1, TXNDC9, UBA3, UBE2D3, UBE2W, UBE4A, UHRF2, USP15, USP3, USP34, USPL1, VMP1,
VPS13B, VPS13C, VPS29, VPS8, WASHC4, WDR11, WDR74, WDR75, XRN1, XRN2, YTHDF3, ZC3HAV1, ZDHHC13, ZDHHC20, ZFYVE16, ZMYM2, ZNF207, ZNF267, ZNF292, ZNF451, ZNF644, ZNF800, ZNF81, ZNF845, ZUP1

Down-regulated or lower (250):
ZNF213, JRK, XRCC3, MZF1, MEGF8, HNRNPUL2-BSCL2, PLEKHA6, SPG7, ZC3H7B, ACAP3, SCRN2, ZDHHC8, ANKRD11, PAGR1, NOL3, NUMA1, NCOR2, PABPN1, MAPRE3, PNMT, HSPB6, MAVS, ZBTB47, ZNF219, PPP1R26,
ETFB, FRS3, LZTS2, MAP7D1, AKT2, ZNF580, TAF3, FBRS, PTOV1, CROCC, MED16, THRA, ZNF316, RILPL1, MT-ATP6, PRR12, PRX, ZNRF1, ANKRD53, TNRC18, GLI4, NFIC, ZSCAN18, PAK4, SLC2A4RG,
MAP2K7, ZNF703, ZSWIM9, PNPLA7, GNA11, PRPF6, CNOT12, ARFRP1, SETD1A, PPP1R16A, TSNARE1, OBSL1, IL17RE, BRAT1, ZNF783, RP11-216M21.1, MXD4, MNT, TMEM94, ZNF362, MUC6, RABL6, INF2, DMPK, TCF7L1,
ULK1, ENDOV, TAB1, HDAC5, EFNB1, PHRF1, YBX1P4, RAB3IL1, FLYWCH1, WIZ, FZR1, NINL, PACS2, D2HGDH, ADAMTS13, MAB21L3, HOXC4, CHERP, DHX38, PPP1R12C, MUM1, GTPBP6, NELFA, CRTC1, KLHL29,
STK11, SYNE3, SIX5, MEF2D, RP11-822E23.6, GOLGA2P7, TRIM41, KIF1C, C22orf46P, MBD3, RAB11B, MT-ND4, FOXK1, FBXW4, LDHD, TNPO2, ARHGEF40, MIEF2, EXD3, DCTN1, PRRT3, NISCH, RP11-452D2.2, BOK, PRRT2,
TBC1D24, AC138969.4, LPIN3, DVL1, PCNT, FAAP20, C1orf35, POLRMT, MLLT1, MUC5B, RPH3AL, ZNF444, FUZ, TOM1L2, RGMA, RGS12, SLC35E2A, SP2, EPN1, TRIOBP, EHBP1L1, RPAP1, ZBTB4, SIRT3, SPRYD3,
ZFHX2, BIN1, CTC-281F24.5, SMARCC2, INO80E, SEMA3B, ZC3H18, MT-ND1, SH3GLB2, SART1, MTSS2, KLHL21, PRCD, HEXIM1, ZC3H4, MICOS10-NBL1, PLCD3, NCKAP5L, HEXIM2, ZNF696, MYL5, SOX13, BRD4, CTDSP1, SORBS3,
ZNF512B, HSF4, RP13-726E6.2, GATD1, INTS11, RUSC2, PNPLA2, TMEM129, HIRIP3, PLEKHH3, GPC1, SNRNP70, MBD6, CLUH, SPTBN4, RAB11FIP3, RXRA, TNK2, GPT, NUMBL, INTS1, SSBP3, SLC27A1, TRIM56, SCART1,
ZFP41, MICAL3, SCRIB, GFOD3P, DNAJB2, DGAT1, SCAF1, PRR34, ZBTB7A, TOLLIP, FOXO4, PEX6, ARVCF, CIRBP, ING5, GIGYF1, TMEM8B, FOXP4, TNS2, CTB-50L17.10, MLLT6, SURF6, CCDC92, CDHR5, RGP1,
PELP1, MAFK, GDPD5, ATN1, CCDC9, DUSP8, KRABD3, UNKL, TRIM8, TSPOAP1, IBA57, TBC1D13, SH2B1, PNMA8B, DNAJC17, CBX7, MPRIP, CHST12, CYP2A6, RERE, PRKCSH, GSE1, SNX21, GJC2, AHDC1
